Gene set: LJP006 PC3 24H-torin-1-10
Species: Homo sapiens
Database: Enrichr library LINCS L1000 Chem Pert
Set type: genes differentially expressed after treatment with a drug or compound
Resource: https://clue.io/

Up-regulated or higher (149):
ABCC3, ABCG1, ACTG2, ADAM28, AGR2, AHNAK2, AKAP12, AKR1B1, AMIGO2, AMOTL2, ANXA4, ARID5B, ARMCX1, ATF4, ATP11B, ATP9A, BHLHE41, CAV2, CBLB, CCN2, CCNG2, CD55, CD59, CDK7, CDKN1A,
CDKN1B, CDKN2A, CEACAM6, CHAC1, CLDN4, CNN1, CRIP1, CSRP1, CTSA, DEPP1, DKK3, DUSP1, EFNA1, EGFR, EMP1, F2RL1, FEZ2, FHL1, FST, GAB2, GADD45B, GAS6, GDPD5, GOLGA8A, GPC4,
GPX3, GREM1, GULP1, HBP1, HEBP2, HES1, IFITM1, IGBP1, IGF1R, IGFBP7, IRS2, ITGAV, ITGB5, ITIH5, ITPR3, KCNN4, KLF5, KLHL24, KRT19, KRT23, LAMA3, LAMC2, LEPR, LEPROT, LETMD1,
LGALS3, LMBRD1, LXN, MAFF, ME3, MET, MFAP5, MGLL, MMP7, MTCL1, MVP, MXRA7, MYL9, MYO1D, MYO6, NEAT1, NEDD9, NET1, NOP53, NPC1, NR1D2, NUPR1, OGT, OSBPL1A, PAWR,
PDGFC, PDLIM5, PIK3IP1, POLR1D, PPARD, PROM1, PRSS23, PRSS8, PRUNE2, PTGS2, PXDC1, RAPGEF2, RARRES1, RBKS, RIOK3, RND3, RPL31, S100P, SAT1, SEMA3C, SLC25A6, SLC38A2, SNHG32, SORBS2, SPTBN1,
SPTLC2, SSBP2, SSPN, ST6GALNAC2, ST6GALNAC5, STK38L, STX1A, TAGLN, TFPI, TFPI2, TGFBR2, TGM2, TIMP3, TM4SF1, TMEM63A, TNFAIP2, TNFRSF21, TPM1, TPM2, TPP1, TSPAN31, VAT1, ZNF277, ZSCAN18

Down-regulated or lower (164):
FADS1, SMC2, SCD, GTSE1, MCM10, S100A9, CBR3, KIF20A, NDC80, CCNE2, VRK1, RGS2, CENPE, SKP2, LTF, CSTA, SPC25, CDC7, COL1A2, OIP5, MCM3, NCAPD3, NHERF1, H2AZ1, DHFR,
CIT, DTL, CEP55, RAD51C, NUDT1, SUV39H1, VSNL1, SUB1, ATAD2, MLLT11, FADS2, RGS1, BIRC5, MYCBP, PHGDH, HSPA14, LMNB1, FANCI, SHCBP1, MAD2L1, CENPU, EZH2, MMP1, POLE2, SDC2,
TYMS, ELOVL6, PCNA, CENPA, CCNA2, MCM4, CALML3, PIK3R1, SLC16A3, CYCS, IL13RA2, CDK1, POLR3K, UBE2S, GPI, KIF15, INSIG1, TRIP13, FAH, EPB41L2, CDKN3, RRM1, RFC2, ASF1B, PARP1,
ENO1, TFRC, PRKCB, SORD, BARD1, SRSF9, TOP2A, TK1, TIMELESS, MYBL2, NEIL3, PGK1, YKT6, TMEM158, KIF14, RRM2, ALDOC, PSMB6, DBI, UCHL1, KPNA2, H2AX, AURKA, PLOD2, EFHD1,
NUSAP1, MCM6, ANP32E, MMP3, EMP2, CKS1B, MCM2, FEN1, TMPO, AK1, DDIT4, KIF11, EGLN3, PDZK1, MKI67, NPY1R, NRGN, MCM5, LIG1, SPAG5, BNIP3, LMNB2, TDO2, GINS2, GLRX2,
PSRC1, NCAPH, EXO1, PSMD10, FABP7, S100A7, DHRS2, IL1R2, PLK1, DBF4, TUBG1, BUB1, FASN, AURKB, NCAPG, DCXR, CCNB1, NAT1, MATN2, TPX2, CA12, ZWINT, EIF5A, RFC3, CCNF,
HAT1, CDC25A, RFC4, DLGAP5, SPRR1A, GINS1, ALDH3A2, PBK, PRIM1, PRC1, GGCT, AK4, NEK2, CDC6
